# Repressive Prc1 Epi Eed GSE112402 1

Organism: Mus musculus
Source: Enrichr library RNAseq Automatic GEO Signatures Mouse
Set type: genes differentially expressed between conditions of a GEO RNA-seq study

Up-regulated or higher (250):
Gja1, Serpinb2, Hspa2, Zfp105, Ppp2r2c, Camk1d, Cdkn2b, Ephb2, BC034090, Gjb2, Tubb2b, Isl1, Ccng1, Pde10a, Dchs1, Abcb1b, Capn2, Pcsk6, Rasgef1b, Slc19a2, Nap1l2, Chst11, Glt1d1, Otx2, Fmod,
Popdc1, Vcl, Pcdh19, Cers4, Sulf2, Hoxc9, Sp9, Hoxc10, Ndrg4, Dapk1, Nat8l, Npr3, Nectin4, Tgm1, Sema5b, Pkp2, Pdlim4, Plagl1, Cgn, Hoxc12, Hs3st3b1, Aebp1, Tmem252, Cpxm1, Crabp2,
Dmrt3, Six2, Aldh1a2, Synpo2, Abcg5, Lratd1, Alox12e, Tpm1, Mest, Emid1, Zic2, Dlx5, Tmem45a, Unc13b, Spsb1, Hoxa11, Ar, Ptprd, Trps1, Arid3b, Mfge8, Prdm8, Prdm6, Ralgapa2, Itgb8,
Fmnl2, Homer2, Dgkh, Gata6, Gata4, Igfbp2, Ccnd1, Tnfaip8l3, Amot, Inhbb, Krt6a, Trib1, Pgm5, Lancl3, Tnik, Spata13, Fbn1, Unc5b, Tbx3, Csrp1, Prdm16, Raet1e, Slc38a3, Zic1, Hoxd11,
Otx1, Gpr27, Ntng2, Hoxb9, Hoxd8, Fabp5, Dnajc6, Scd2, Dlc1, Itpripl2, Meis1, Slc6a11, Cdkn2a, Ak4, Trank1, Ccn2, Arhgap44, Sfrp1, Atp1b1, Mill1, Utf1, Sdr16c6, Pdzrn4, Nrip3, Alx1,
Foxg1, Hoxb13, Alx3, AC152063.15, Flnc, Syt13, Pitx2, Fbln2, Cobll1, Igfbp6, Osr1, Dmrt2, Pax3, Angptl2, Krt16, Ocln, C77370, Srxn1, Tpm2, Cenpv, Zdbf2, Sp8, Mab21l2, Ntm, Itih5,
Lypd3, Palld, Tmem178b, Nkain1, Nfe2l3, Myo5b, Igf2bp1, Thbs2, Hoxc11, Tshz2, Hoxd10, Smtnl2, Cacna1h, Ikzf3, Cgas, Tmem26, Maob, Krt79, Nrg1, Bmp3, Sfmbt2, Rasef, Hoxd9, Adcyap1, Sp6,
Map6, Krt7, Ehf, Dpysl5, Ano1, Msrb3, Ccdc80, Tbx15, Hoxd13, Osr2, Krt6b, Tbx5, Cdc50b, Ccdc141, Tgfb2, Krt12, Elovl4, Iqgap2, Vax2, Eya1, Ncam1, Pthlh, Gsdmc, Krt80, Hoxa13,
Zic4, Hoxa9, Sim2, Nt5e, Gas7, Grhl1, Scel, Sowaha, Gjb6, Gcnt2, Krt10, Egr2, Satb2, Bex1, Fn1, Rai2, Clcf1, Crlf1, Fbn2, Tns3, Zmat3, Cavin2, Slc40a1, Mab21l1, Atp12a,
Thbd, Phlda3, Slc30a1, Sort1, Sox2, Hnf1b, Slc5a1, Rhou, Slc6a17, Gria3, Fezf1, Chd7, Tnc, Ankrd6, Sox7, Zfhx4, Emx2, Dlx2, Dpysl3, Ddx43, Hoxc13, Hoxa10, Rpp25, Calml4, Hspb8

Down-regulated or lower (250):
3110053B16Rik, Abca7, Abi2, AC149090.1, Acd, Ackr2, Adamts14, Adgre4, Adnp2, Ago4, Akt2-ps, Alms1, Alox5ap, Anks6, Arhgap33, Arhgef11, Ascl2, Bnc1, Aspm, Atad2, Atad5, Aurkb, BC030867, Bche, Bcl9,
Bkgd, Brca1, Brca2, C1qc, C3ar1, Cand2, Casp8, Casp8ap2, Castor1, Cbr2, Cdca2, Cdk5rap2, Cdt1, Cecr2, Cenpn, Cenpu, Cep128, Cep192, Cep250, Cep290, Cep76, Cfh, Chaf1b, Chst3, Cisd3,
Clasp2, Clspn, Cnih2, Cramp1, Csrnp2, Ctc1, Cx3cr1, Cysltr1, Dcstamp, Cit, Dhfr, Dsel, Dtl, Dynlt1a, E2f7, E2f8, Edaradd, Enkd1, Entrep1, Esco2, Espl1, Exo1, Ext2, Fat2, Fat4,
Fbxl9, Fbxo5, Fgd1, Fgfr3, Fmo1, Foxm1, Foxo6, Frmd4a, Fry, Fzr1, Gadl1, Gins2, Git1, Gli2, Gm13666, Gm14176, Gm14276, GM15440, Gm28466, Gm8494, Gna14, Gpr15lg, H1f5, H2ax, H2az1,
Haspin, Haus5, Haus6, Hmgn5, Hoxa2, Hoxa3, Hoxa4, Hoxa5, Hoxb2, Hoxc4, Hoxc5, Hpgds, Hunk, Il3ra, Inpp4b, Iqgap3, Irx2, Irx4, Jade1, Kif15, Klk13, Knl1, Kntc1, Kremen2, Krt27,
Krt71, Lcorl, Lgals9, Lig1, Lrch1, Lrrc71, Lrrc8b, Ltbp4, Mad2l1, Mapkbp1, Mcm2, Mcm6, Met, Mindy4, Mki67, Mknk2, Mms22l, Mybl2, Myh4, Ncapg, Ncoa4-ps, Nedd4l, Nfam1, Nfib, Nfic,
Nin, Nlrp1a, Nlrp1b, Nlrp1c-ps, Nr3c1, Nsd2, Osgin2, Parp8, Pcdh9, Pcdhga8, Pcdhgb1, Pcna-ps2, Pde4b, Per1, Phf12, Phf19, Phldb1, Pik3c2g, Pik3cg, Pkig, Pkmyt1, Plekhh3, Plk4, Pnp, Pola2,
Pole, Polq, Pop4, Postn, Pou2f3, Pou6f1, Ppp1r13b, Prim1, Prim2, Prr11, Ptafr, Rab27a, Rad18, Rad54b, Raph1, Rassf6, Recql4, Rere, RP24-78F23.1, Rpl15-ps4, Rps26-ps1, Saxo6, Sema4b, Serpina3h, Serpina3i,
Serpinb7, Sfi1, Sgo1, Sgo2a, Sh3bp1, Sh3d19, Six5, Slbp, Slc35e3, Slc6a6, Slco1a7, Smc2, Smc4, Sox12, Sox6, Spen, Srsf10, Stil, Synm, Tbc1d2b, Tcf19, Tchp, Tenm2, Tgfbi, Tgm5,
Tgm7, Them5, Ticrr, Tmc7, Tnk2, Tnrc18, Top2a, Tox, Trp53bp1, Trp53i11, Tubg1, Tyms, Ugt1a7c, Usp42, Vim, Blm, Wdhd1, Wdr62, Wee1, Wnt4, Zfp367, Zfp618, Zfp827, Zgrf1, Zmym3

Study: GSE112402
